Organism: Homo sapiens
Source: Harmonizome dataset LINCS L1000 CMAP Chemical Perturbation Consensus Signatures
Set type: small molecule perturbation
Association: gene-small molecule associations by differential expression of gene following small molecule perturbation
Measurement: gene expression by L1000 assay

Increased expression (1):
- CASP10 (caspase 10)

Decreased expression (2):
- DFFA (DNA fragmentation factor subunit alpha)
- YME1L1 (YME1 like 1 ATPase)

Set: meclofenoxate
